Organism: Homo sapiens
Source: Harmonizome dataset Tahoe Therapeutics Tahoe 100M Perturbation Atlas
Set type: drug perturbation
Association: gene-drug perturbation associations by differential expression of gene following drug perturbation
Measurement: gene expression by RNA-seq

Increased expression (100):
APOB, SVIL, IGFBP1, AFDN, PCBP2, RALGAPA2, LRRTM4, DDIT4, BCL2L1, ABCA5, SERPINE1, GPAM, CFB, HIVEP2, ABTB2, MAP4K4, SMAD5, DHRS2, PSME4, SOS1, SLC41A2, SOD2, FHIP1A, EFNA1, CRY1,
PACSIN2, EEF2, EIF3A, GRK3, BTAF1, PAPOLA, SPAG9, TOP1, MYO1B, CEMIP2, NFATC2, USP47, DTNA, LRRC1, LUC7L3, PUM1, RREB1, BHLHE40, KDM6A, MRTFA, GIGYF2, NUP58, NPTN, GOLPH3, ADAM17,
PPP4R2, CCNL1, DHX15, GPBP1, ARRDC3, SYNJ2, FAM168B, PAWR, SLC7A5, NCOA4, CTDSPL2, TGFBR2, UBR3, ADARB1, B4GALT5, MAN1A2, ECE1, KAT6A, TNS1, DNAJB1, LCOR, ABCD3, PER2, SRSF10, TENT2,
FOXO1, PUM2, YWHAG, ZMIZ1, STAM, SLC11A2, PTPN12, MACF1, SKI, DPP4, SMCHD1, ARHGAP17, RNF43, PHC3, TANC1, EIF4B, CORO1C, RNF10, ANKRD28, TNRC6A, SPOPL, YTHDC1, ANKRD17, FBXO42, CNNM2

Decreased expression (100):
- AKAP12 (A-kinase anchoring protein 12)
- IGF2 (insulin like growth factor 2)
- EHBP1 (EH domain binding protein 1)
- SLC38A2 (solute carrier family 38 member 2)
- GPC6 (glypican 6)
- MAML2 (mastermind like transcriptional coactivator 2)
- ASPH (aspartate beta-hydroxylase)
- TPT1 (tumor protein, translationally-controlled 1)
- SERPINA1 (serpin family A member 1)
- FN1 (fibronectin 1)
- PEG3 (paternally expressed 3)
- GMDS (GDP-mannose 4,6-dehydratase)
- CP (ceruloplasmin)
- APOA2 (apolipoprotein A2)
- DCBLD2 (discoidin, CUB and LCCL domain containing 2)
- NPAS2 (neuronal PAS domain protein 2)
- FRMD5 (FERM domain containing 5)
- SERPINA3 (serpin family A member 3)
- HSP90B1 (heat shock protein 90 beta family member 1)
- GPC3 (glypican 3)
- ENO1 (enolase 1)
- ITGA2 (integrin subunit alpha 2)
- MAGI2 (membrane associated guanylate kinase, WW and PDZ domain containing 2)
- ERRFI1 (ERBB receptor feedback inhibitor 1)
- GAPDH (glyceraldehyde-3-phosphate dehydrogenase)
- TMSB10 (thymosin beta 10)
- PLIN2 (perilipin 2)
- RERE (arginine-glutamic acid dipeptide repeats)
- TM4SF1 (transmembrane 4 L six family member 1)
- PARD3 (par-3 family cell polarity regulator)
- HMGA1 (high mobility group AT-hook 1)
- DLC1 (DLC1 Rho GTPase activating protein)
- FBF1 (Fas binding factor 1)
- HSPA5 (heat shock protein family A (Hsp70) member 5)
- ZMYND8 (zinc finger MYND-type containing 8)
- RPS24 (ribosomal protein S24)
- ATXN1 (ataxin 1)
- DSPP (dentin sialophosphoprotein)
- FMNL2 (formin like 2)
- AHSG (alpha 2-HS glycoprotein)
- GNAS (GNAS complex locus)
- ATP10A (ATPase phospholipid transporting 10A (putative))
- RPS6 (ribosomal protein S6)
- TPM4 (tropomyosin 4)
- ZBTB20 (zinc finger and BTB domain containing 20)
- PLCB1 (phospholipase C beta 1)
- RPL11 (ribosomal protein L11)
- GK (glycerol kinase)
- ITGB1 (integrin subunit beta 1)
- MT2A (metallothionein 2A)
- RPL35A (ribosomal protein L35a)
- VCL (vinculin)
- PITPNC1 (phosphatidylinositol transfer protein cytoplasmic 1)
- FNDC3B (fibronectin type III domain containing 3B)
- DST (dystonin)
- TFPI (tissue factor pathway inhibitor)
- TIMP1 (TIMP metallopeptidase inhibitor 1)
- C3 (complement C3)
- TRIO (trio Rho guanine nucleotide exchange factor)
- RPS8 (ribosomal protein S8)
- ACSL4 (acyl-CoA synthetase long chain family member 4)
- PLOD2 (procollagen-lysine,2-oxoglutarate 5-dioxygenase 2)
- STK17A (serine/threonine kinase 17a)
- TMEM123 (transmembrane protein 123)
- ATP1A4 (ATPase Na+/K+ transporting subunit alpha 4)
- H1-0 (H1.0 linker histone)
- PTTG1IP (PTTG1 interacting protein)
- ACTG1 (actin gamma 1)
- SPTBN1 (spectrin beta, non-erythrocytic 1)
- SOX5 (SRY-box transcription factor 5)
- ZHX2 (zinc fingers and homeoboxes 2)
- LOC112694756 (uncharaterized LOC112694756)
- FTL (ferritin light chain)
- INTS6 (integrator complex subunit 6)
- PGK1 (phosphoglycerate kinase 1)
- PRKCA (protein kinase C alpha)
- AMBP (alpha-1-microglobulin/bikunin precursor)
- LPP (LIM domain containing preferred translocation partner in lipoma)
- STAT1 (signal transducer and activator of transcription 1)
- RPLP1 (ribosomal protein lateral stalk subunit P1)
- ITGA1 (integrin subunit alpha 1)
- RPLP0 (ribosomal protein lateral stalk subunit P0)
- NHSL1 (NHS like 1)
- NPR2 (natriuretic peptide receptor 2)
- LYZ (lysozyme)
- CTSB (cathepsin B)
- RPL34 (ribosomal protein L34)
- PTCHD4 (patched domain containing 4)
- RNF213 (ring finger protein 213)
- ZFHX3 (zinc finger homeobox 3)
- SUPT3H (SPT3 homolog, SAGA and STAGA complex component)
- RPS19 (ribosomal protein S19)
- PTPRM (protein tyrosine phosphatase receptor type M)
- RAI14 (retinoic acid induced 14)
- ARHGAP5 (Rho GTPase activating protein 5)
- VCAN (versican)
- MARCKS (myristoylated alanine rich protein kinase C substrate)
- RIGI (RNA sensor RIG-I)
- LAMA4 (laminin subunit alpha 4)
- ERO1A (endoplasmic reticulum oxidoreductase 1 alpha)

Gene list: Capmatinib_HepG2/C3A
Capmatinib perturbation in HepG2/C3A cell line (Tahoe Therapeutics)
